Organism: Homo sapiens
Source: Enrichr library LINCS L1000 Chem Pert Consensus Sigs
Set type: genes differentially expressed after treatment with a drug or compound
Resource: https://maayanlab.cloud/sigcom-lincs/#/Download

Up-regulated or higher (247):
MLLT11, TNIP1, KMO, CXCL8, HMGCS1, CHST15, DLAT, COL6A1, RHOB, PKM, IDH1, ME2, SMAD3, BIK, MSX1, SCGB2A2, NCALD, COTL1, SPON2, IL32, CCL2, INSIG1, SPIB, DMXL2, DCPS,
RND3, TNFRSF9, TRIB3, FOXG1, C1S, FUCA1, PSMB8, PLEKHB2, XPO7, SPRED2, BCL6, COL11A1, GRN, TESK1, GATA6, CAPG, LGALS3, SLC6A8, ZYX, FASN, MAFG, TNFRSF21, AMDHD2, ZFAND5, CCL18,
MAFB, RPS4Y1, MMP11, NRCAM, CHI3L1, ZMIZ1, CTTN, FDPS, SPEN, CTSA, NQO1, PGD, CADM1, LAMP1, ACAT2, HNMT, NOP56, LGALS3BP, AKR1C1, PTGER4, TBL1XR1, ATP6AP1, RRM2, ATP6V0E2, PUS7,
HMGCR, SFTPA2, TM4SF1, PPARG, RAB29, MCL1, SLC39A4, CTSL, SERHL2, ALDH7A1, METRN, TYRP1, ELF3, TGFBR2, TNS3, GNPDA1, GPNMB, PDAP1, IL17RB, EBP, MUC1, GRAMD4, SOD2, PTPRK, LRIG1,
CTSH, CFD, RAB21, ACLY, VAT1, AKR1C3, FAM50A, FDFT1, PTGS2, TPSAB1, TRIP6, GM2A, NPC2, NR4A3, GSR, DHRS2, RANBP1, GPR137B, TUBB, REL, ZMYND8, TMEM97, KLF6, RFC2, SLC27A2,
FKBP1A, MSMO1, TARBP1, BASP1, UBA1, HSPA6, SOX4, SGK1, INAVA, SCD, CCNA1, DHCR7, CXCL5, FBLN1, FADS3, GPRC5B, ANK2, MT1E, COG7, TBC1D8, CST7, SCGB1D2, NR4A1, MARCKS, ZNF394,
TCL1A, PIR, ABLIM1, TNFAIP2, NEU1, SULT1C2, ANXA2, LGALS1, DHDDS, RBMS1, ANXA11, STC2, RAB9A, GLDC, AHCYL1, GREB1, HMOX1, ACAA1, GNS, EZR, NUDT4, NTRK2, ADGRG1, TACSTD2, ADIRF,
SSBP1, NAV2, YTHDF1, SPTBN1, IDI1, CST3, IFI30, MAP4K4, MYB, GPX1, TPSB2, ATF3, TNFAIP3, GLA, NAMPT, NFKBIA, LEFTY1, CCN3, SLC2A6, PEX11A, BCL2A1, AKR1C2, LSS, PDLIM1, NADK,
MYOF, QPRT, VTCN1, TJP2, FOSL1, CAPZB, SLC25A13, IER3, RBM47, CD79B, HMGA1, SLC2A3, ADRM1, SFRP4, UAP1L1, MPPED2, TFRC, GNG4, FTH1, ACSL1, SQSTM1, RFTN1, SORD, ANXA3, MARCKSL1,
CYP4B1, CTSB, ATP6V1C1, DNAJB1, SQLE, PHLDA1, ASPH, BHLHE40, SIRPA, PCSK5, SC5D, CSTB, TKT, KYNU, NDRG4, RASSF2, ALDH1A2, PSAP, LYST, GDF15, RAB11FIP1, CCL20

Down-regulated or lower (242):
A2M, ABCA8, ABCG1, ACADVL, ACOX2, ADCY9, ADGRE5, ADGRG6, AGR2, AHNAK2, ALG5, ANKRA2, AP3S1, ARHGAP15, ARHGAP19, ARHGDIB, ARMCX2, ASS1, BBX, BCHE, BCL11B, BGN, BIRC5, BMI1, BRD2,
CA12, CASP7, CCDC90B, CCDC92, CD48, CD53, CDC42EP3, CDH6, CDS1, CETN3, CFB, CFH, CGRRF1, CHL1, CHN2, CILP, CLCA1, CLEC2B, CLIC5, CNIH1, COX7A1, CPS1, CRBN, CRELD2, CRLF1,
CSNK1A1, CTNNAL1, CXCL14, DACH1, DDB2, DDX60, DEGS1, DENND1B, DERA, DLK1, DNAJA3, DNAJC1, DNAJC12, DPY19L4, DSP, DST, DYRK4, EAPP, EFEMP2, EHF, ELK3, ENPP1, FAT4, FBN2, FBXO3,
FGB, FGG, FKBP11, FNDC3A, FST, GATM, GBP1, GDPD5, GLG1, GLTP, GOLIM4, GOLT1B, GPR37, GPX3, GRB14, GRP, HBB, HCFC2, HERC5, HLA-DQA1, HOXC10, HSD17B6, HSP90B1, HSPA13, HSPA2,
HSPA5, ICMT, ID1, IFT20, IGFBP1, INTS6, IPO5, ITGA5, ITGAE, JAM3, JCHAIN, KDELR3, KIF20A, KRCC1, KRT10, KRT15, LMAN1, LTBP1, LTF, LTN1, LXN, MAPKAPK5, MATN2, MB, MDFIC,
MEOX2, MICU2, MMP10, MMP3, MORC4, MRC2, MSRA, MTRR, MUC5B, MYBL1, MYOT, NAT1, NCAM1, NDUFS4, NEK2, NELL2, NID2, NNMT, NPR3, NPY1R, NR1D2, NT5E, NTS, NUCB2, P4HA1,
PDCD4, PDGFC, PIGK, PJA2, PLAC8, PLAT, PLK1, PLK2, PLSCR4, POLR2I, PPIE, PRKACB, PROM1, PSIP1, PTPRZ1, RARRES1, RECK, RHOBTB3, RPRD1A, RPS27L, S100A2, SACS, SAR1B, SDC2, SEC23A,
SEC24A, SEC24D, SEC61A1, SEL1L3, SELENOP, SELENOW, SERP1, SERPINA3, SERPINB3, SERPINB5, SERPINB7, SERPINE2, SERPINH1, SHOX2, SLC1A1, SLC26A2, SLC35A3, SLC35D1, SMC1A, SMTN, SNAI2, SNCA, SORBS3, SPART, SRPRB,
SSBP2, ST3GAL5, STK26, STK3, SYT1, TBC1D31, TFF1, TFF3, TFPI, TGFB1, TIMM9, TMED10, TMED2, TMED7, TMEM260, TMEM38B, TMEM45A, TMEM59, TMEM70, TNC, TPBG, TPM2, TRAM1, TRIAP1, TRPS1,
TSPAN1, TSPAN12, TSPAN13, TSPAN5, TXNDC15, TXNIP, UAP1, UBE3B, UBR7, UFL1, UFM1, WDR41, WDR7, XBP1, YME1L1, ZFAND1, ZNF395

Set: SGI-1027
